Gene list: CRCGN015_MCF10A.TP53.M_24H:G23
Species: Homo sapiens
Database: Harmonizome dataset Carcinogenome Chemical Perturbation Carcinogenicity Signatures
Description: 4,8-dihydroxy-2-quinolinecarboxylic acid 33.29 um perturbation at 24 h in MCF10A.TP53.M (Carcinogenome)
Set type: small molecule perturbation
Association: gene-small molecule perturbation associations by differential expression of gene following small molecule perturbation
Measurement: gene expression by L1000 assay

Increased expression (10):
- SLC37A4 (solute carrier family 37 member 4)
- ST6GALNAC2 (ST6 N-acetylgalactosaminide alpha-2,6-sialyltransferase 2)
- RNF167 (ring finger protein 167)
- HSD17B11 (hydroxysteroid 17-beta dehydrogenase 11)
- PDLIM1 (PDZ and LIM domain 1)
- BPHL (biphenyl hydrolase like)
- NVL (nuclear VCP like)
- GARRE1 (granule associated Rac and RHOG effector 1)
- SLC3A1 (solute carrier family 3 member 1)
- CERS2 (ceramide synthase 2)

Decreased expression (13):
PCNA, HMG20B, CCNB1, THAP11, SLC5A6, RPA3, PSIP1, VPS28, CORO1A, CLTB, CBR1, PANK2, DPP6
